Set: CSF1R.FLT3.KIT.PDGFRB CPC013 VCAP 24H:BRD-K89162000-001-02-3:10
Species: Homo sapiens
Database: KEA3, L1000FWD kinase drug targets library
Content: genes that change under drugs that target the kinase (L1000)

Genes (445):
ABCA8, ABCC4, ACOT9, ACP5, ACSL3, ACTR2, ADAMDEC1, ADAT1, ADIPOQ, ADM, ADORA2B, AGR2, AGT, AHI1, AHNAK2, AK2, AK4, AKAP1, AKR1B1, AKR1C1, ALCAM, ALDH1A1, ALDH1A3, ALDH5A1, ANG,
ANKMY2, ANKRD12, ANOS1, ANXA1, ANXA2, AOC1, AP1S2, AREG, ARG1, ARGLU1, ASAH1, ASPA, ASTN2, ATF6, ATP2A3, ATP5MG, ATP6V0E1, ATP6V1G1, ATP8B4, ATP9A, BAG2, BCL2A1, BEX1, BGN, BIN1,
BMI1, C1QA, C1QB, C4BPA, CA2, CACNA1A, CACNA1D, CACNA2D2, CADM1, CALU, CAV1, CC2D1A, CCL4, CCL5, CCN2, CCNG2, CCP110, CCT2, CD36, CD59, CD99, CDC34, CDC42EP4, CDH2, CDKN1B,
CEACAM6, CELF2, CENPE, CGRRF1, CHIT1, CIDEC, CILP, CKS2, CLEC2B, CLSTN1, COG7, COL18A1, COL1A1, COL2A1, COL5A1, COX17, CRISP3, CTSS, CTSZ, CYB5A, CYP1A1, CYP51A1, DAB2, DAD1, DAPK1,
DCK, DCUN1D4, DDX17, DEFA4, DHCR24, DHCR7, DHRS2, DIPK1A, DKK1, DMBT1, DNAJB6, DNAJB9, DRAM1, DSP, DVL3, EBP, EFHC1, EFNA1, EGLN3, EIF2S3, EIF5A, ELAPOR1, ELF3, ELMO1, ELN,
ELOVL2, EMC6, EMCN, EPB41L1, EPB41L3, EPCAM, EPN2, ETS2, ETV5, EZR, F5, FABP5, FABP7, FADS1, FAIM, FAM117A, FARP1, FBP1, FBXO9, FCN3, FDFT1, FDPS, FGFR1, FGFR3, FHL1,
FLT1, FN1, FNBP1, FOLR1, FOSB, FOXD1, FOXF1, FOXF2, FPGS, FRMD4B, GAL, GALNT10, GALNT7, GBP2, GIMAP4, GIMAP6, GNAS, GNPTAB, GOLM1, GPNMB, GPR37, GPRC5A, GPRC5B, GREM1, GTPBP1,
GTPBP8, GUCY1A1, H2AC25, H4C3, HEATR1, HERC5, HLA-DQA1, HLA-DQB1, HMGCS1, HMOX1, HNRNPA2B1, HNRNPL, HNRNPU, HOMER1, HOPX, HOXB2, HOXC10, HOXC4, HS3ST3A1, HSP90AA1, HSP90B1, HSPA6, IDH2, IDI1, IDUA,
IFI27, IFI30, IFI6, IFITM3, IGFBP2, IGFBP5, IGHM, IL1RN, IL32, IL6, IL7R, ILF3, INHBA, INSIG1, IPO13, IRS2, ITGBL1, ITPR3, JPT1, KCNMA1, KCTD12, KDM4B, KIAA0753, KLF5, KLF6,
KLHL21, KLK10, KLK6, KRT14, KRT17, KRT7, LAMP1, LAMP2, LBH, LCK, LCP1, LDLR, LGALS3BP, LIMCH1, LIPG, LPIN1, LRP4, LSS, LTB, LTBP1, LTBP3, LUM, LXN, LYST, LYZ,
MAB21L2, MAGEA3, MAGEA6, MAPRE2, MAZ, MBD4, MBP, MCTP1, MEOX2, MFAP2, MFAP3L, MFAP5, MICALL1, MINDY1, MKNK1, MLF1, MMD, MMP10, MSMO1, MT1E, MT1F, MT1G, MT1H, MT1M, MT1X,
MTERF3, MXRA7, MYB, MYL12A, MYLK, MYO5C, NAE1, NDRG1, NDUFC2, NEAT1, NPTXR, NR2F1, NR4A1, NSDHL, NT5DC2, NUCLEOLIN, NUDC, NUP210, ORMDL2, OXA1L, P2RX5, PAFAH1B3, PAM, PBX3, PCDH7,
PCLO, PCNT, PCSK1N, PDCD4, PDGFRA, PDGFRL, PDIA3, PEA15, PECAM1, PELI1, PFN2, PHLDA2, PIK3R1, PLAAT3, PLBD1, PLCB3, PLCB4, PLCXD1, PLEC, PLEKHJ1, PLTP, PMM2, POLR1D, PON2, PPP1R3C,
PPP2R1B, PRDM2, PRKACB, PRKCH, PRKCI, PRKCSH, PROM1, PSMC3, PTCH1, PTGER3, PTGS1, PTPN13, PTPRN2, QDPR, RANBP9, RBBP4, RBP4, RDH11, RFX5, RGS1, RGS5, RNASE1, RNASE4, RND3, RNF44,
ROBO1, RPS4Y1, RTL8C, RUNX3, S100A10, SAMD4A, SAT1, SATB2, SC5D, SCARB2, SCD, SCPEP1, SELENOP, SEMA5A, SERPINA1, SERPINF1, SEZ6L2, SFTPA2, SFTPB, SFTPC, SFTPD, SGK1, SHC1, SIK1, SIK3,
SIM2, SLC11A2, SLC16A7, SLC24A3, SLC25A14, SLC4A4, SLC5A6, SLIT2, SMAD7, SMC1A, SMYD2, SNAI2, SOS1, SPINK2, SPINK4, SPOCK1, SPTBN1, SPTSSA, SQLE, ST3GAL6, STK39, STS, STXBP2, STXBP6, SULF1,
SYNE3, SYNGR2, SYNM, SYPL1, SYT17, TACC2, TCF21, TCTA, TESC, TFF1, TFPI, TGFB1, THBS4, TIMM8B, TLE2, TLR4, TM7SF2, TMEM165, TMPRSS2, TMSB15B, TNC, TNFRSF10B, TOX3, TPM2, TPM4,
TRIL, TSPAN13, TSPAN8, TUBB2A, TUFM, TUSC3, VAMP2, VGLL4, WFDC1, WNT5A, WTAP, XAB2, XIST, YBX3, YWHAE, YWHAZ, ZBTB18, ZCCHC14, ZNF165, ZNF264
